# BF-59-OR93_0.1uM

Organism: Homo sapiens
Source: Harmonizome dataset NIBR DRUG-seq U2OS MoA Box Gene Expression Profiles
Set type: drug perturbation
Association: gene-drug perturbation associations by differential expression of gene following drug perturbation
Measurement: gene expression by RNA-seq

Dose=0.1uM, Liothyronine, Thyroid hormone receptor alpha agonist;Hormone replacement agent targeting THRA, THRB (Novartis, 5920)

Increased expression (38):
MYL2, RPS14, RPS27, FAU, RPL38, HDGF, MT1E, RPS3, RPLP2, BLVRB, TAGLN, MLF2, UQCR11, RBX1, ROMO1, RPS29, RPL18, UBC, RPS15, RPL18A, NDUFA11, UQCC3, NR2F6, RPL35A, MYL12B,
GSTP1, ATOX1, HSP90AB1, TNNI3, RPL37A, RUVBL2, NDUFAF8, CRYAB, PSMB3, PSMB6, NDUFA9, TMEM9, PTGES2

Decreased expression (16):
NFKBIA MYL6 PRKAR2A DHRS2 PKM ZNF740 HNRNPA2B1 RPL11 TMED9 SRPX ERH ACTN1 POTEF TLN1 PPP3CA PMEPA1

Link: https://pubchem.ncbi.nlm.nih.gov/compound/5920
